Gene set: BRD-A36275421_2-[(chloroacetyl)(3-chloro-4-methoxyphenyl)amino]-N-(2-phenylethyl)-2-thien-2-ylacetamide_PC3_6.0_h_10.0_um
Species: Homo sapiens
Database: Harmonizome dataset LINCS L1000 CMAP Signatures of Differentially Expressed Genes for Small Molecules
Set type: small molecule perturbation
Association: gene-small molecule associations by differential expression of gene following small molecule perturbation
Measurement: gene expression by L1000 assay

Increased expression (89):
TPSB2, MMP1, PDGFRA, CEBPD, DDIT4, PIR, HMOX1, HSPA6, SQSTM1, CHIC2, CDKN1A, NDRG1, TSC22D3, CACYBP, RPS4Y1, ABHD4, HSPB1, INSIG1, JUN, DNAJB2, GABBR2, DCN, SLC7A11, MT1M, EIF1AY,
SERTAD2, FGFR3, HERPUD1, IER5, SLC3A2, TUSC3, HSPA1A, HEPH, MAFB, GPM6B, 1060P11.3, BAMBI, FOLR1, CD163, DDX3Y, IL1R2, MYO10, MUC5B, PELI1, TPPP3, RNASE1, HSPB8, GAREM1, MT1F, MBOAT7,
ZFP36, HSPA2, KDM5D, ME1, DNAJB1, GAS6, TIMP3, MATN2, HSPH1, ATF3, CRYAB, SPINK1, FOS, DNAJB4, GCLM, IL1R1, ABLIM1, DDIT3, UGDH, P4HA2, NUPR1, PMAIP1, NPC1, TPSAB1, KLF9,
HSPD1, BAG3, MT1E, IL6, RCBTB2, HMGCS1, ACKR3, PPP1R15A, RRAD, SLC30A1, DUSP1, GADD45B, AKAP13, SERPINH1

Decreased expression (61):
NADK, PEG10, KIF2C, CXCL10, CCNA2, TYMS, SLCO1B3, DUSP4, ELK3, SPARC, OAT, CAMK2N1, IFRD2, PBX3, USP22, BNIP3L, B3GNT1, CCNF, ATP5MJ, H4C3, EREG, MARCKS, CXCL9, CDK1, ALDH1A3,
LPGAT1, NPY, BUB1, BASP1, SUV39H1, AMD1, STMN1, AURKA, MLEC, CENPA, ENO1, SLC16A3, IER3, SLC35F2, PIP, DUSP22, ACP3, CCNB2, KPNA2, TOP2A, TFPI2, FXYD5, CXCL11, PSRC1, KIF20A,
IL13RA2, GDE1, CAV1, DLGAP5, PCNA, AURKB, CCND1, HOXA10, ASPH, GNG11, ADIPOQ
